Organism: Homo sapiens
Source: Enrichr library LINCS L1000 Chem Pert
Set type: genes differentially expressed after treatment with a drug or compound
Resource: https://clue.io/

Up-regulated or higher (38):
ADH5 AKR1C2 ALDH7A1 ALDH9A1 ALPG ASCL1 ASRGL1 ASS1 ATP2A3 C5 CCL25 CD163 CDHR1 CLEC1B CYB5A DNMT3L DTL EMX1 FDFT1 FSCN1 GAR1 GCFC2 GDI2 GNG5 IL22RA1
KLK13 LOXL1 MAIP1 MVB12B NUP62 PCDH7 PKP3 POLE2 PRKAG2 RBM15B RFC5 RRP8 TPM1

Down-regulated or lower (45):
IDH3A, COPZ2, HADHA, CUL9, DNMT1, CACNA1I, OXCT1, NSUN6, SEC22B, NOP14-AS1, DCAF7, P2RY14, CLEC16A, APEH, HSPH1, IDUA, KIR2DS5, KLF3-AS1, FAM182B, USP22, RBCK1, BCL7A, GNL3L, ACAD8, DAXX,
NUDT21, CHRNA4, DRAM1, DKC1, ADRA1A, AQP1, CRYZ, ATG9A, P2RY2, ENPP1, BCLAF1, CDC14B, APOE, UBE3C, MELK, ITIH4, ALDH6A1, CHD8, CD86, PSMB5

Set: CPC016 HEPG2 6H-brefeldin a-10.0
